Organism: Homo sapiens
Source: Enrichr library LINCS L1000 Chem Pert
Set type: genes differentially expressed after treatment with a drug or compound
Resource: https://clue.io/

Up-regulated or higher (88):
- ABCC3 (ATP binding cassette subfamily C member 3)
- ACTA2 (actin alpha 2, smooth muscle)
- AEN (apoptosis enhancing nuclease)
- ANKMY2 (ankyrin repeat and MYND domain containing 2)
- AREG (amphiregulin)
- ATF3 (activating transcription factor 3)
- BMP7 (bone morphogenetic protein 7)
- BTG2 (BTG anti-proliferation factor 2)
- BZW2 (basic leucine zipper and W2 domains 2)
- CCN1 (cellular communication network factor 1)
- CCND2 (cyclin D2)
- CD55 (CD55 molecule (Cromer blood group))
- CD70 (CD70 molecule)
- CDKN1A (cyclin dependent kinase inhibitor 1A)
- CEBPB (CCAAT enhancer binding protein beta)
- CSTA (cystatin A)
- CXCL2 (C-X-C motif chemokine ligand 2)
- DDB2 (damage specific DNA binding protein 2)
- DNAJB2 (DnaJ heat shock protein family (Hsp40) member B2)
- DRAM1 (DNA damage regulated autophagy modulator 1)
- DUSP1 (dual specificity phosphatase 1)
- DUSP10 (dual specificity phosphatase 10)
- DUSP14 (dual specificity phosphatase 14)
- EGR1 (early growth response 1)
- EGR2 (early growth response 2)
- F3 (coagulation factor III, tissue factor)
- FADS1 (fatty acid desaturase 1)
- FAS (Fas cell surface death receptor)
- FBN2 (fibrillin 2)
- FDXR (ferredoxin reductase)
- FHL2 (four and a half LIM domains 2)
- FOSB (FosB proto-oncogene, AP-1 transcription factor subunit)
- FTH1 (ferritin heavy chain 1)
- GADD45A (growth arrest and DNA damage inducible alpha)
- GBP1 (guanylate binding protein 1)
- GDF15 (growth differentiation factor 15)
- GSDME (gasdermin E)
- H2AC6 (H2A clustered histone 6)
- H2BC12 (H2B clustered histone 12)
- H2BC12L (H2B clustered histone 12 like)
- HACD1 (3-hydroxyacyl-CoA dehydratase 1)
- HMGCS1 (3-hydroxy-3-methylglutaryl-CoA synthase 1)
- HMOX1 (heme oxygenase 1)
- IER5 (immediate early response 5)
- IGF1R (insulin like growth factor 1 receptor)
- INHBA (inhibin subunit beta A)
- IRS2 (insulin receptor substrate 2)
- JUNB (JunB proto-oncogene, AP-1 transcription factor subunit)
- KRT17 (keratin 17)
- LDLR (low density lipoprotein receptor)
- LIMK2 (LIM domain kinase 2)
- LMO3 (LIM domain only 3)
- MAFF (MAF bZIP transcription factor F)
- MCL1 (MCL1 apoptosis regulator, BCL2 family member)
- ME2 (malic enzyme 2)
- MICALL1 (MICAL like 1)
- MIR22HG (MIR22 host gene)
- MSMO1 (methylsterol monooxygenase 1)
- MVP (major vault protein)
- NR4A1 (nuclear receptor subfamily 4 group A member 1)
- NR4A3 (nuclear receptor subfamily 4 group A member 3)
- NSDHL (NAD(P) dependent 3-beta-hydroxysteroid dehydrogenase NSDHL)
- PHLDA2 (pleckstrin homology like domain family A member 2)
- PHLDA3 (pleckstrin homology like domain family A member 3)
- PLK3 (polo like kinase 3)
- PTP4A1 (protein tyrosine phosphatase 4A1)
- RELB (RELB proto-oncogene, NF-kB subunit)
- RIOK3 (RIO kinase 3)
- RPS27L (ribosomal protein S27 like)
- RRAD (RRAD, Ras related glycolysis inhibitor and calcium channel regulator)
- RRP12 (ribosomal RNA processing 12 homolog)
- SDC4 (syndecan 4)
- SERPINB5 (serpin family B member 5)
- SESN1 (sestrin 1)
- SGK1 (serum/glucocorticoid regulated kinase 1)
- SLC19A2 (solute carrier family 19 member 2)
- SNHG32 (small nucleolar RNA host gene 32)
- SQLE (squalene epoxidase)
- SQSTM1 (sequestosome 1)
- STAT1 (signal transducer and activator of transcription 1)
- TIGAR (TP53 induced glycolysis regulatory phosphatase)
- TNFRSF10B (TNF receptor superfamily member 10b)
- TNFSF9 (TNF superfamily member 9)
- TRIAP1 (TP53 regulated inhibitor of apoptosis 1)
- TRIM22 (tripartite motif containing 22)
- YTHDF1 (YTH N6-methyladenosine RNA binding protein F1)
- ZMAT3 (zinc finger matrin-type 3)
- ZNF195 (zinc finger protein 195)

Down-regulated or lower (82):
AKAP7, AKR1C1, AKR1C2, AKR1C3, ALDH1A2, ANK3, ATP1A1, AUTS2, AZGP1, BSG, BUB1, CCNA2, CCNB2, CCNF, CDC42EP4, CEACAM1, CEACAM6, CENPA, CHEK2, COL1A2, COL3A1, COL6A1, CRIM1, CXCL5, CXCL6,
DDX3Y, DEFB1, DLGAP5, DLK1, EDNRB, EFHD1, ENPP2, ERBB3, FSTL1, GULP1, HLA-DQA1, HSP90AA1, IMPA2, KIF20A, LEF1, LMNB1, MAP4K4, MEX3D, MGP, MSX1, NANOG, NRN1, PBK, PCK1, PDP1,
PECAM1, PGAM1, PLK1, RAB8A, RBP4, RELN, RPS4Y1, S100A7, S100A9, SCGB1D2, SCGB2A1, SDC2, SEMA4C, SERPINA3, SLC16A3, SLC5A6, SNX10, SORBS2, SPC25, STMN1, TACC1, TM4SF1, TMPO, TNFAIP6, TOP2A,
TOX3, TUBB, USP1, VCAM1, WWTR1, ZIC1, ZMYND8

Gene set: LJP008 A375 24H-LY2603618-10
